# staurosporine-423

Organism: Homo sapiens
Source: Enrichr library Old CMAP
Set type: genes differentially expressed after treatment with a drug or compound
Resource: http://www.broadinstitute.org/cmap/

Up-regulated or higher (100):
ACTG2 AFF1 AGGF1 ALDH4A1 ALDH6A1 ALPG AQP3 ATRN ATXN1 BAG1 BMERB1 CASP2 CBFA2T2 CCDC170 CCNG2 CD46 CGA CHMP1B COG5 COL1A1 CRMP1 DDIT4 DUSP1 DXO EPPK1
ETS2 FERMT2 FKBP8 FN1 FOSL2 HPS1 IER3 IRS2 ISG15 ISG20 ITIH2 KDM3A KDM6A KLF15 KLF2 KLHL28 KRT17 LDLR LITAF LPP LRIG1 LYVE1 MICALL1 MNT MPZL2
MSMO1 MVK NAA80 NAP1L1 NAV2 OBSL1 OMG PALLD PAQR6 PAWR PCOTH PDCD4 PDLIM5 PDLIM7 PITPNM1 PLCXD1 PNRC1 PPM1B PRODH PSG9 PTP4A1 RAP1GAP RBL2 RNF126 RTN2
SCD SEC23A SIDT2 SIK1 SLC13A3 SPOCK2 SRF STX12 SVIL SYNGR3 TACC2 TMEM120B TMOD3 TNPO3 TP53I11 TUFT1 UCKL1 VAV1 VRK3 WAS WIZ WWTR1 YPEL5 ZGPAT ZYX

Down-regulated or lower (100):
EXOC3, GRHL2, MAVS, IP6K2, AMOTL2, EPHA2, RIOX1, FKTN, ASPM, REPIN1, KIF18B, INHBB, RBM6, WDR13, CSN2, BCL9, ZMAT3, TPBG, HJURP, LMNB2, CDR2L, TNS3, ADGRL2, PRKRIP1, CCNF,
ACKR3, PLK1, HOXC13, RNF111, PLK2, DKK1, KIF20B, LPCAT1, JAM2, NRSN2, CDC42SE1, PMP22, ZFP36L2, FBXO5, ASTE1, TMEM165, MED4, H2AC13, HILPDA, UBE2S, EPHA4, ERN2, INTS8, SLC9A1, CUZD1,
MICB, TACC3, RASGRP1, LYPD1, ZNF816, CTNNBIP1, GINS1, ARMC7, TNFRSF12A, CUTC, FOXRED2, PAX1, IL15RA, SUZ12P1, FADD, GRWD1, SLC30A1, GNA12, TMEM168, TMEM127, COA7, P2RY2, TRAPPC12, TSPAN15, ZNHIT6,
SMYD5, DBF4, PPRC1, RHBDF2, WDR19, RPS6KA4, DNTTIP2, PADI1, CDR2, ING3, ADRA2C, ZNF267, WWC3, CEBPA, TFRC, AMD1, IL1RAPL2, IRS1, CDC20, UGCG, LMAN2L, PCSK7, TASOR2, CENPT, ID1
